Gene set: CPC004 VCAP 24H-estradiol-10.0
Species: Homo sapiens
Database: Enrichr library LINCS L1000 Chem Pert
Set type: genes differentially expressed after treatment with a drug or compound
Resource: https://clue.io/

Up-regulated or higher (41):
ATP2B1, ADH5, C6orf47, ITGA8, ARHGEF3, AKR1C2, CCDC144A, HLF, IL17RC, CFH, CTBP2, WSB1, UBE2J1, ALG12, ME2, KBTBD2, DTX2, CYP2R1, EIF2B3, APOE, ADCYAP1, DPM2, PROS1, ABI3BP, EPN2,
CREB1, IFNW1, ETV2, ALOX5AP, DIO3, TUBB3, DNMT3L, NPRL3, EDEM3, LSM14A, JPT2, PLS1, CDK8, SOS2, GAPDH, RBPMS

Down-regulated or lower (73):
- ABCC6 (ATP binding cassette subfamily C member 6)
- ABHD2 (abhydrolase domain containing 2, acylglycerol lipase)
- ACRV1 (acrosomal vesicle protein 1)
- ACTB (actin beta)
- ACTR5 (actin related protein 5)
- ADGRE3 (adhesion G protein-coupled receptor E3)
- ADRB2 (adrenoceptor beta 2)
- AKT1 (AKT serine/threonine kinase 1)
- AMH (anti-Mullerian hormone)
- ARAP3 (ArfGAP with RhoGAP domain, ankyrin repeat and PH domain 3)
- ATG2B (autophagy related 2B)
- ATP6V1D (ATPase H+ transporting V1 subunit D)
- ATP8B4 (ATPase phospholipid transporting 8B4 (putative))
- BCL6 (BCL6 transcription repressor)
- BMP1 (bone morphogenetic protein 1)
- C19orf53 (chromosome 19 open reading frame 53)
- C6orf62 (chromosome 6 open reading frame 62)
- C8A (complement C8 alpha chain)
- CABIN1 (calcineurin binding protein 1)
- CAPZB (capping actin protein of muscle Z-line subunit beta)
- CCNC (cyclin C)
- CCNH (cyclin H)
- CDC25A (cell division cycle 25A)
- CES3 (carboxylesterase 3)
- CETN3 (centrin 3)
- CGREF1 (cell growth regulator with EF-hand domain 1)
- CHD9 (chromodomain helicase DNA binding protein 9)
- CHRNA4 (cholinergic receptor nicotinic alpha 4 subunit)
- CHRNA5 (cholinergic receptor nicotinic alpha 5 subunit)
- CIAO3 (cytosolic iron-sulfur assembly component 3)
- CNOT4 (CCR4-NOT transcription complex subunit 4)
- COPZ2 (coat protein complex I subunit zeta 2)
- CRISP3 (cysteine rich secretory protein 3)
- CRK (CRK proto-oncogene, adaptor protein)
- CTTN (cortactin)
- DCAKD (dephospho-CoA kinase domain containing)
- DDX27 (DEAD-box helicase 27)
- DDX5 (DEAD-box helicase 5)
- DENR (density regulated re-initiation and release factor)
- DUSP3 (dual specificity phosphatase 3)
- EED (embryonic ectoderm development)
- ERC1 (ELKS/RAB6-interacting/CAST family member 1)
- FASTKD2 (FASTK mitochondrial RNA regulator 2)
- FKBP4 (FKBP prolyl isomerase 4)
- FOLH1 (folate hydrolase 1)
- GK (glycerol kinase)
- GOLPH3L (golgi phosphoprotein 3 like)
- GUCY1A2 (guanylate cyclase 1 soluble subunit alpha 2)
- H2AC6 (H2A clustered histone 6)
- HAUS6 (HAUS augmin like complex subunit 6)
- HGF (hepatocyte growth factor)
- HGFAC (HGF activator)
- HNRNPL (heterogeneous nuclear ribonucleoprotein L)
- LSR (lipolysis stimulated lipoprotein receptor)
- MYL9 (myosin light chain 9)
- MYO1F (myosin IF)
- NHLRC2 (NHL repeat containing 2)
- OPLAH (5-oxoprolinase, ATP-hydrolysing)
- PIP4K2B (phosphatidylinositol-5-phosphate 4-kinase type 2 beta)
- PLEKHH3 (pleckstrin homology, MyTH4 and FERM domain containing H3)
- PRKACA (protein kinase cAMP-activated catalytic subunit alpha)
- PTPRK (protein tyrosine phosphatase receptor type K)
- RPL39L (ribosomal protein L39 like)
- RRP12 (ribosomal RNA processing 12 homolog)
- SACK1E (scaffolding CK1 anchoring protein E)
- SHB (SH2 domain containing adaptor protein B)
- SMNDC1 (survival motor neuron domain containing 1)
- SPTAN1 (spectrin alpha, non-erythrocytic 1)
- TGFBR2 (transforming growth factor beta receptor 2)
- TSLIG2 (tRNA splicing ligase complex subunit 2)
- UBE3B (ubiquitin protein ligase E3B)
- ZC2HC1C (zinc finger C2HC-type containing 1C)
- ZNF862 (zinc finger protein 862)
